Organism: Homo sapiens
Source: Harmonizome dataset CM4AI KOLF21J CRISPRi Gene Perturbation Atlas
Set type: gene perturbation
Association: gene-gene perturbation associations by differential expression of gene A following perturbation of gene B
Measurement: gene expression by RNA-seq

Increased expression (260):
FAM3D, TMEM176A, AKR1C2, MUC6, UGT1A8, CASP5, PCDHGB3, RASA4B, SH2D7, CCDC60, OR2AG2, AADACL3, AIFM3, RNF41, CABP4, PTX3, TBX22, P2RY6, KLHL34, GJA5, COL4A5, HRH4, UPK3A, SLCO3A1, PDE6A,
NPAP1, ROBO4, IGFL3, DDB1, OR2J3, DSG2, GNAT2, GMFG, KCNE1, CRIP1, PHYHIPL, CCDC38, OC90, LGI1, DLL4, LRRC61, UBE2B, ERC2, VCX, TNFRSF9, CXCL1, NPSR1, CEP295NL, MSC, SPOCD1,
EML5, MYCT1, ALPK2, SP7, ARHGEF15, UNC45B, RFPL3, OTUD6A, BRINP3, RAC2, OR9H1, MUSTN1, APOBEC3G, SFT2D1, CMKLR1, LY6H, NGEF, MLANA, CSAG3, SYT15, CNTN3, CSF3, LTF, POFUT3, ADGRG3,
ALX3, SPATA31G1, PPIAP39, INSYN1, SMIM35, CFAP276, VXN, TAMALIN, CCN6, SEPTIN11, OTOF, KY, GRAMD1C, ALX1, GPR83, SHC4, ULBP1, NR1I3, FCGR2B, AGK, VSX2, AMBP, IRF4, PCDHB11, CAPN11,
MIER2, OR2A7, ELAVL4, ERAS, SIM2, BTRC, COPE, DDTL, C9, KTI12, CNTFR, XRN2, FAM186B, PRR12, SH3TC2, GHRHR, ATAD2B, MYH13, CCDC92, FRMD3, SCGB1A1, OXGR1, NLRC3, EXTL1, AMIGO1,
KCNMA1, RNLS, MAMDC4, CYSLTR1, DGCR6, RTBDN, ZNF540, CAMK2B, RGS11, F10, GAB3, KPNA7, ZNF473, GBA2, HTR2C, CCDC88B, FBXO39, CCDC51, S100Z, PALMD, CCDC152, RSAD2, GAGE10, GML, WFDC8,
ADAM8, VWF, SYNGR4, CLEC4A, CD27, FLRT3, OR13G1, RAPGEF6, ADCY10, SLC36A2, ETHE1, NLRP14, PHOX2A, NLGN1, GDPD5, FCRLB, TDRD10, RSPH10B, SERPINA5, IL1B, SRRT, MLIP, SLC31A2, MDGA1, MAPKAPK2,
ITGB5, ATF6B, SCUBE2, TRHR, GGN, TP53INP2, AGBL1, TK1, SLC28A1, GRAPL, IFNE, KIAA1755, EGLN3, DUOXA1, LONP1, WAS, HRG, KLHL22, IL17B, GALNT5, NPC1L1, IL32, PADI4, XPR1, TGM2,
ADRA1B, GRM2, FGF16, PATE1, TPPP, ACKR3, IL18R1, ANKRD37, AZIN2, MAPK11, NTSR1, C4orf51, CALML6, TMC3, TMC8, ATG4A, ROM1, POTEC, ACTR3C, AMER3, SCN3A, PODNL1, THSD1, AOC3, TNRC6A,
ZBTB48, CHMP6, GNB1, PPP2R2B, ZYX, ZNF350, GPANK1, ZNF507, ARRB1, CCNI, PRPF18, GLTP, MRPL38, CD164, CCDC69, VAMP7, PLEKHA2, NPAT, WDR75, PHF23, CNNM1, AP1B1, DPP10, MTMR10, ZRANB1,
UVSSA, ABCB6, MEAF6, ITGB4, TFPI2, ABCC8, SPG11, CYP11A1, CDON, NT5DC3

Decreased expression (132):
- ADAMTS20 (ADAM metallopeptidase with thrombospondin type 1 motif 20)
- NRG3 (neuregulin 3)
- LRFN4 (leucine rich repeat and fibronectin type III domain containing 4)
- RPS14 (ribosomal protein S14)
- CCNH (cyclin H)
- THEM4 (thioesterase superfamily member 4)
- MAVS (mitochondrial antiviral signaling protein)
- PTPRE (protein tyrosine phosphatase receptor type E)
- NOS1 (nitric oxide synthase 1)
- UQCC3 (ubiquinol-cytochrome c reductase complex assembly factor 3)
- RPL11 (ribosomal protein L11)
- FOXP2 (forkhead box P2)
- FBXW10 (F-box and WD repeat domain containing 10)
- GTF2F1 (general transcription factor IIF subunit 1)
- PSD (pleckstrin and Sec7 domain containing)
- ZNF709 (zinc finger protein 709)
- EYA2 (EYA transcriptional coactivator and phosphatase 2)
- HAAO (3-hydroxyanthranilate 3,4-dioxygenase)
- ZWILCH (zwilch kinetochore protein)
- GMNN (geminin DNA replication inhibitor)
- ZNF184 (zinc finger protein 184)
- ATG16L1 (autophagy related 16 like 1)
- CPT1B (carnitine palmitoyltransferase 1B)
- SCGB3A2 (secretoglobin family 3A member 2)
- RNF114 (ring finger protein 114)
- ESRRG (estrogen related receptor gamma)
- ANKRD42 (ankyrin repeat domain 42)
- RAP1GDS1 (Rap1 GTPase-GDP dissociation stimulator 1)
- INHBE (inhibin subunit beta E)
- ADCYAP1R1 (ADCYAP receptor type I)
- PIGU (phosphatidylinositol glycan anchor biosynthesis class U)
- HRK (harakiri, BCL2 interacting protein)
- DHRS1 (dehydrogenase/reductase 1)
- C2orf15 (chromosome 2 open reading frame 15)
- MYH11 (myosin heavy chain 11)
- FOS (Fos proto-oncogene, AP-1 transcription factor subunit)
- TUBGCP6 (tubulin gamma complex component 6)
- GADD45B (growth arrest and DNA damage inducible beta)
- CARS1 (cysteinyl-tRNA synthetase 1)
- HMGB3 (high mobility group box 3)
- CYBC1 (cytochrome b-245 chaperone 1)
- NAT9 (N-acetyltransferase 9)
- SERF2 (small EDRK-rich factor 2)
- SPATA17 (spermatogenesis associated 17)
- KCNA3 (potassium voltage-gated channel subfamily A member 3)
- CDC42EP1 (CDC42 effector protein 1)
- LAMB1 (laminin subunit beta 1)
- RIPOR3 (RIPOR family member 3)
- VGF (VGF nerve growth factor inducible)
- CFAP300 (cilia and flagella associated protein 300)
- TRIM44 (TRIM family member 44)
- WDR5 (WD repeat domain 5)
- LENG1 (leukocyte receptor cluster member 1)
- NCAPD3 (non-SMC condensin II complex subunit D3)
- LY6E (lymphocyte antigen 6 family member E)
- NAA20 (N-alpha-acetyltransferase 20, NatB catalytic subunit)
- PRPF40B (pre-mRNA processing factor 40B)
- APOBEC3F (apolipoprotein B mRNA editing enzyme catalytic subunit 3F)
- DUSP4 (dual specificity phosphatase 4)
- LIN9 (lin-9 DREAM MuvB core complex component)
- CLDN12 (claudin 12)
- RPL5 (ribosomal protein L5)
- URI1 (URI1 prefoldin like chaperone)
- TMEM205 (transmembrane protein 205)
- NIPAL1 (NIPA like domain containing 1)
- HIPK2 (homeodomain interacting protein kinase 2)
- RFC4 (replication factor C subunit 4)
- CFD (complement factor D)
- HSD17B12 (hydroxysteroid 17-beta dehydrogenase 12)
- SIVA1 (SIVA1 apoptosis inducing factor)
- GABPB2 (GA binding protein transcription factor subunit beta 2)
- ITM2A (integral membrane protein 2A)
- TRABD (TraB domain containing)
- LEMD1 (LEM domain containing 1)
- RPS17 (ribosomal protein S17)
- PDCD2 (programmed cell death 2)
- GPR18 (G protein-coupled receptor 18)
- NODAL (nodal growth differentiation factor)
- PLPP6 (phospholipid phosphatase 6)
- PEX16 (peroxisomal biogenesis factor 16)
- DLL1 (delta like canonical Notch ligand 1)
- DNAJC18 (DnaJ heat shock protein family (Hsp40) member C18)
- CRTC2 (CREB regulated transcription coactivator 2)
- XKR7 (XK related 7)
- KLF5 (KLF transcription factor 5)
- SNAP91 (synaptosome associated protein 91)
- PTAFR (platelet activating factor receptor)
- RXFP1 (relaxin family peptide receptor 1)
- PXMP2 (peroxisomal membrane protein 2)
- COX17 (cytochrome c oxidase copper chaperone COX17)
- PDE4A (phosphodiesterase 4A)
- MIS12 (MIS12 kinetochore complex component)
- PRPS1 (phosphoribosyl pyrophosphate synthetase 1)
- TMIE (transmembrane inner ear)
- PCDHGA5 (protocadherin gamma subfamily A, 5)
- PSPN (persephin)
- ZCCHC18 (zinc finger CCHC-type containing 18)
- ADAP2 (ArfGAP with dual PH domains 2)
- DACT3 (dishevelled binding antagonist of beta catenin 3)
- DHFR2 (dihydrofolate reductase 2)
- ADAM11 (ADAM metallopeptidase domain 11)
- CFAP52 (cilia and flagella associated protein 52)
- RSPH14 (radial spoke head 14 homolog)
- CCDC68 (coiled-coil domain containing 68)
- DUSP15 (dual specificity phosphatase 15)
- FGF8 (fibroblast growth factor 8)
- BLOC1S3 (biogenesis of lysosomal organelles complex 1 subunit 3)
- LTB4R (leukotriene B4 receptor)
- KISS1R (KISS1 receptor)
- RAMP1 (receptor activity modifying protein 1)
- OR1F1 (olfactory receptor family 1 subfamily F member 1)
- MAPK8IP2 (mitogen-activated protein kinase 8 interacting protein 2)
- IRF8 (interferon regulatory factor 8)
- B3GNT8 (UDP-GlcNAc:betaGal beta-1,3-N-acetylglucosaminyltransferase 8)
- VWA5B1 (von Willebrand factor A domain containing 5B1)
- ECEL1 (endothelin converting enzyme like 1)
- XKR8 (XK related 8)
- BASP1 (brain abundant membrane attached signal protein 1)
- GRK2 (G protein-coupled receptor kinase 2)
- CCZ1B (CCZ1B vacuolar protein trafficking and biogenesis associated)
- ITM2B (integral membrane protein 2B)
- TRHDE (thyrotropin releasing hormone degrading enzyme)
- ZNF480 (zinc finger protein 480)
- ENY2 (ENY2 transcription and export complex 2 subunit)
- L3HYPDH (trans-L-3-hydroxyproline dehydratase)
- ZNF444 (zinc finger protein 444)
- SCAPER (S-phase cyclin A associated protein in the ER)
- SCN4A (sodium voltage-gated channel alpha subunit 4)
- CDC7 (cell division cycle 7)
- ARAP3 (ArfGAP with RhoGAP domain, ankyrin repeat and PH domain 3)
- DGKD (diacylglycerol kinase delta)
- COL4A6 (collagen type IV alpha 6 chain)

Gene list: STAM
signal transducing adaptor molecule (SH3 domain and ITAM motif) 1. This gene encodes a member of the signal-transducing adaptor molecule family. These proteins mediate downstream signaling of cytokine receptors and also play a role in ER to Golgi trafficking by interacting with the coat protein II complex. The encoded protein also associates with hepatocyte growth factor-regulated substrate to form the endosomal sorting complex required for transport-0 (ESCRT-0), which sorts ubiquitinated membrane proteins to the ESCRT-1 complex for lysosomal degradation. Alternatively spliced transcript variants have been observed for this gene. [provided by RefSeq, Feb 2011] (NCBI Entrez Gene Database, 8027)
